Organism: Homo sapiens
Source: Enrichr library Sciplex Drug Perturbation Signatures 2025
Set type: genes differentially expressed after treatment with a drug or compound
Resource: https://jaspar.elixir.no/

Up-regulated or higher (500):
GPATCH2, MTPN, AKT1, RPN2, LIMS1, ENSA, AKR1C2, PFN1, ADAR, XIAP, RAP1B, KDM4B, STC2, RPS18, ZNF714, DNAJC3, RAD23B, RBMX, TOP1, ACBD3, PLXND1, ELK4, PRSS23, PPM1D, RBM23,
TLE5, RUFY1, PITPNC1, MYO9A, RPS6, MAPK1IP1L, BRD3, SPAG9, RPS23, NFIB, CTDSPL, WWP1, NPAS2, CANX, YWHAB, GRB2, PIK3C2A, ZKSCAN1, ARHGAP1, RPLP0, YAP1, RNPS1, DNMBP, PHACTR2, EIF2AK4,
KCNMA1, NR2F2, ANK3, RPS19, RPL7A, TAX1BP1, APRT, KLHL42, ZMYND8, SLC7A2, MDM2, DIAPH2, AGR2, EIF3I, SFPQ, UBE3D, RPL34, ATP2A3, NRIP1, ERC2, NELFCD, ABHD2, KDM1A, GPBP1L1, IFI6,
FTH1, SRSF4, CYCS, MTHFD1L, ADISSP, FYCO1, HSPD1, DIP2A, SET, TRPC4AP, ADAMTS19, KDM5B, AP2M1, DAZAP1, NUCKS1, DHX29, BRI3BP, BMS1, ASTN2, BASP1, CLTB, RPS8, HS6ST3, PRRC2C, NOS1AP,
PPP2R5C, ZMPSTE24, OAZ1, ZNF346, CYRIB, RPL7L1, CD151, PATZ1, EEF2, KARS1, DSTN, ATP6V0D1, MCM4, RDX, IFI27, RPS25, TSC2, FKBP4, TANC2, EEF1A2, RPL28, HNRNPUL1, PXDN, RRBP1, CLASP2,
HELLS, RPLP2, BAZ2A, RPL19, PTRH2, MBNL1, SH3BP5, WDR83OS, MTHFD1, POU2F1, SGCG, RRP1B, LDAH, VPS45, PKM, PTPN11, OSBPL2, ELOVL6, TFAP2A, PARN, WDR43, LRRC58, ABHD11, PKN2, HIPK1,
UBR5, SMAP1, CST3, MRTFB, RPL5, TMEM184A, EPRS1, PABPC1, ITCH, TMEM184C, SEC24B, BRD4, HIPK3, SLC24A3, SNRPD3, STYXL1, G3BP2, MYO5C, PSD3, RANBP2, PSMD6, MFSD11, PHAX, MED13, PHGDH,
FAM20B, STK38, CIZ1, PMS2, SLC9A7, RPL31, CNOT1, MPP2, PRKAR2A, ACTG1, ILF3, TNFRSF12A, SSH1, HSP90AA1, ABL1, PDAP1, PRXL2A, UBA1, RNF150, MRPS23, SLC31A1, CUX1, INO80, FAU, FLNB,
MXD4, RPS24, LONRF2, MACF1, SRP54, PPP3CA, LRBA, RNF103-CHMP3, TUBD1, COL4A5, TSEN2, MAST4, RPL11, MTDH, METTL16, RPL39, RBPJ, RPS14, RPL37, HDLBP, MSI2, RPL38, LOC112694756, HSP90B1, COPB2,
TPI1, PCYOX1, BCL2L1, TMEM150C, TXNRD1, RNF115, EXT1, ATAD2, RAPGEF2, TACC1, KIF1B, MRPS18B, PRKCA, UXS1, FLNA, SLC39A6, CENPB, MAP3K2, RPL27, ATP11C, RABGAP1L, DDI2, CCNY, ARIH1, AHCYL1,
CBFB, JAK1, TRIM33, SDK1, DNAJC5, RBM6, ITGA2, SLC2A4RG, HEATR6, RPL37A, NHERF1, AP1G1, BUD23, PPM1G, NRAS, HSPB1, DSTYK, ST8SIA4, RPL10A, CCT7, MAVS, FUBP3, CADM1, DHCR7, DHX9,
KMT2E, RPL15, GAPDH, PRKRIP1, GOLGB1, RPL13A, IGFBP5, KMT2A, IST1, ANKRD26, PSMD8, ISG20L2, EXOC3, PTTG1IP, SMIM44, RPL8, RPS3, LRRC41, CLDN4, SNX6, HM13, DOCK5, FTSJ3, CSDE1, RPS2,
ANKRD12, RPL18, MARK3, USP32, ERBB4, SLC25A3, RPS11, SYTL2, SDHB, MRPS25, RPL29, RAD9A, CLTC, RPS5, KPNA6, GTF3C4, RXRA, ERBIN, U2SURP, NPM1, RFX3, TMED2, RAB10, RPLP1, RMDN1,
MRTFA, RSL24D1, HIVEP3, EPS8, MMP16, DDX42, RPL30, WAPL, TKT, SEC61A1, ERCC3, SEM1, ANKRD28, AURKAIP1, CCDC85B, ARPC2, NUDCD1, SCRN1, PDIA4, LGALS12, KTN1, CUEDC1, HPCAL1, ZZZ3, AP1S3,
ARL15, RPL27A, HNRNPA1, GNAS, GPHN, RPL32, LGALS3BP, MFHAS1, RPL36A, IGSF1, UBXN7, SLC12A2, RACK1, RPS17, MSH3, MYO5B, SMG1, CORO1B, RAB1A, OS9, HNRNPC, NRBP1, VAV2, DFFA, TET3,
RPS20, BMP4, PIGM, MZT2A, HMG20A, LARP4B, MGST1, RSL1D1, YBX3, PIK3CA, PRR14L, IFITM3, IQGAP1, HELZ, EEA1, RPSA, SLCO3A1, CHD8, CDC42BPB, VPS72, APEX1, TRIM25, RPL14, PUM1, LAMP1,
FHIP1A, CALM1, CCT6A, HTATSF1, RBM15, ARID4B, PRKCSH, SERBP1, KLHL23, HUWE1, BCAS3, SCFD2, TUBGCP2, SCAF8, TP53, ARTN, RPS29, ISG15, RPL12, NUP160, ROBO1, NUP214, SCAMP2, RARS2, LARP4,
HACD2, MYH14, RHOBTB3, ROCK2, KRT80, PRDM10, ZDHHC9, MRPL13, RBM47, TTC27, EPCAM, TMEM127, PTMA, REST, SMARCA4, NDUFS1, BCLAF1, GMPS, LIN54, SNRPB, PRKD2, KRT8, ATP5MC2, DCBLD2, DNAJB14,
TRIM56, STC1, VPS53, SEC16A, VAPB, HSPA8, EDEM3, NUFIP2, MYOF, JOSD2, XBP1, NABP2, HNRNPU, EPB41L1, ELP3, TOB1, ZFR, PRRT3, RPS16, UBL4A, RIC1, PHF21A, GATA3, RERG, HS3ST5,
HDGF, BCAS1, PTPRS, PPP2R2C, NELFB, ATXN2, TMSB10, CAPN1, PIK3CB, RABL6, XPO4, RAB14, INVS, NME3, ERV3-1, EPPK1, BMP7, SART1, PUS7, POTEF, RPS28, DNAJC15, CCT5, ENO1, H2AJ

Down-regulated or lower (498):
SSBP3, PRRC2B, NCKAP5, TENM3, GNAQ, SNX4, INTS2, RANBP10, SULF2, SIN3A, ARHGAP11B, LPP, GREB1, SHANK2, PSPC1, SFXN2, SPOP, IGSF3, INTS8, ZFP36L2, SACK1B, VTI1A, DENND1A, SUPT3H, PPP1R12B,
FTO, NPAS3, H1-10, NALF1, PBX3, SYNE2, PNISR, APLP2, GSE1, RMND1, EIF3A, ITGB1, SREBF1, GORASP2, FBXW2, PATJ, SERINC5, STRBP, ARHGAP10, FOXO1, AFG1L, NRCAM, ENPP1, PPP1CA, NECTIN2,
NT5C2, LYPD6B, UBAP2L, SEMA3C, TMPRSS4, BLVRB, REV1, SMYD3, SMG6, CHD6, CRACD, INPP4B, BRWD1, CSE1L, PCDH7, AHCYL2, CENPF, CDK5RAP2, IKBKB, RINT1, ITGB6, MYADM, HDGFL3, UACA, KIAA1217,
SLC20A2, LRP1B, NXNL2, ADIPOR2, PHIP, GGA2, CDR2, HADHB, CADPS2, CNOT9, IDH2, RAD51B, ADAM10, LAMC1, PPP3CC, WWC2, PLEKHA7, ATP2A2, ITPRID2, NPRL3, TYW1B, PARD6B, TRPM7, ATOSA, KNL1,
SLC4A7, POLK, PPP2R5E, RUNX1, COMMD1, ADCY9, H2AC6, PLEC, MALRD1, TAF15, CIP2A, DHX30, THRB, STK24, THOC2, MEF2A, ARHGAP24, PCED1B, PCBD2, FOXP1, DYRK1A, ABCA5, USO1, DNAAF9, THEM6,
WDPCP, VPS50, HECW2, PIKFYVE, ZNF431, WEE1, TRERF1, HEATR5B, ABI2, PDSS2, DUT, ARFGEF1, TRPS1, NTN1, FAM120A, CHPT1, ZMYND11, OLA1, PPP4R3B, TRAP1, SUCO, ESYT1, SLC7A1, INTS3, DCDC2,
SRGAP1, CACNA1D, ETFA, CYFIP1, TOGARAM1, CLEC16A, SEPTIN7, ALKBH1, RPRD2, UBTF, PTPRK, BAZ1B, ATP2B1, GTF2I, HS2ST1, FRS2, TMPO, ARID4A, GPCPD1, ABHD12, NDUFA10, DAAM1, ELOF1, PPP1R13L, RANBP17,
TNK2, RNF24, SPINT2, PLXNA4, TBC1D9, ZHX3, HSF1, DHRS7B, SNF8, MAP4, NCEH1, SIL1, DAPK3, STARD13, TPD52, GFRA1, HS3ST3A1, PAFAH1B1, ADCY1, CPA6, ASCC2, CEP128, CXXC5, NR4A1, PICALM,
UVRAG, THSD4, PDZRN3, WNK1, INSR, KCNK6, DAZAP2, PDS5B, TNRC18, SLC44A2, PKP4, P4HB, EPN2, EAPP, WASL, CD276, PCCA, SLC37A3, TOM1L1, NFATC3, SKIL, ECE1, AKAP10, PSMC3, TPM4,
LATS1, WDR33, ITPR2, TAMM41, EIF4G1, ZNRF2, SH3GL1, POLE, BMPR2, SMURF2, MACROD2, TMED10, MARCHF6, UGCG, ANKRD11, GNGT1, TTLL10, NPLOC4, CENPE, CUL3, TMEM64, SLC25A1, LRMDA, SKIC8, EPS15,
NAP1L1, CD24, PARD3, ZNRF1, EVL, SENP2, STMN1, TRIM37, PBX1, FAM168B, CAMK2D, UBE2D2, KAZN, ATRNL1, RALGAPA1, TRIP11, G2E3, PARD3B, ITGAV, SYNJ1, KMT2C, GALNT10, PTBP2, GRN, BICD1,
PPM1E, APOD, IQCN, WWOX, KIAA0825, MKI67, DLGAP5, TRA2B, ACYP2, MIDEAS, PLXDC2, LTAP1, NOA1, CASK, DSCAM, TBL1XR1, CREBBP, NUSAP1, PCBP3, DST, LY6E, FMN1, YLPM1, ESR1, ATXN1,
RASGEF1B, RAD23A, NHSL1, SCAPER, HOOK2, FDPS, CLIC1, GATAD2A, FBXL17, ZER1, RNF213, MYL12A, EPC2, CBX1, KAT6B, HOMER2, GRHL2, PTK2, PACS1, DMXL2, TRA2A, NUP107, MACC1, ALCAM, NAALADL2,
NCOR2, PRKCE, SREBF2, ZBTB35, MAPT, GATAD2B, OSGIN2, NVL, SLC1A5, NCOR1, MYBL2, SASH1, NFAT5, ITGB4, SLC39A1, BCAS4, TBC1D5, MTA3, CYBA, KIF16B, ZMYM2, RCOR1, SCD, ABTB2, SUFU,
AREG, AHNAK, KDM2A, COX6C, ADGRA3, KIF23, DHX15, LARGE1, SRGAP2, LDLRAD4, ZHX2, THADA, WDR73, NSMCE2, CDK19, LOC102724023, PRC1, IPO9, THBS1, APPBP2, MRPS18A, LMBR1, EPC1, IGF1R, YWHAZ,
TCF25, PTPN13, SERPINA3, NF1, IP6K2, KANSL1, AKAP13, SEMA4B, RGS3, CCNF, TAC4, BICRAL, RASSF8, PMEPA1, MECOM, JMJD1C, PGLS, GNA14, DCPH1, NDUFB9, SOX4, EMCN, FER, MROH1, YPEL1,
DCAF7, QRICH1, PARP6, TLK2, PPP1R13B, SLC25A21, AOPEP, PRKAG2, MCM8, GPATCH8, SPSB1, AK1, DPY19L1, DCTN4, PIP4K2A, NCOA2, TRIM44, DIP2B, SRPK2, NECAB1, GPC6, TPM1, RPS27A, LIMK2, DHX40,
NCAPD2, DNAJC7, DSPP, BAZ1A, GTF2IRD1, CCSER1, ELP2, MEIS1, UQCRQ, MASTL, NIBAN2, TTF2, SLC39A11, KIF11, PTGES3, PTPRF, RMND5B, R3HDM2, GNA13, WDFY3, CAPZB, HIF1A, LITAF, SPIDR, NLK,
ARHGAP35, CLASP1, TFF1, EPHA4, PDCD4, KDM3A, KRT19, RTN3, APBB2, HIPK2, NCKAP1, LYPLA1, NT5C3A, VMP1, LLGL2, GLG1, BSG, DDX17, USP54, VPS13B, CASZ1, FAM13B, UGDH, RABGAP1, PCGF6,
FASN, DTD1, HMMR, SLTM, MBOAT1, CABLES1, GOLM2, COX4I1, PDS5A, BIRC6, OGA, RBM4, EZR, CRYBG1, HERC1, BPNT1, BTG1, NUP54, ATG10, EXOC6B, DNAJC1, RYK, EMP2

Set: MCF7 AMINOGLUTETHIMIDE 100NM 24H
